Organism: Mus musculus
Source: Enrichr library Gene Perturbations from GEO
Set type: genes differentially expressed after knockdown, knockout, mutation or overexpression of the named gene
Resource: http://www.ncbi.nlm.nih.gov/geo/

Up-regulated or higher (266):
Uck2, Cd44, Armc10, Ddx21, Tcof1, Rad54l, Fignl1, Oas2, Rsad2, Thg1l, Mybbp1a, Brix1, Eif4ebp1, Rrp1b, Atic, Kcnk1, Adat2, Arid5b, Nap1l1, Cdc37, Lgr5, B9d1, Defa1, Tceal9, Pmm1,
Rangrf, Sp5, Nob1, Etv4, Nol10, Wdr74, Phlda2, Rab15, Mcm3, Dyrk3, Ntmt1, Snx24, Grhl3, Impdh2, Ephx1, Cenpi, Habp2, Gdf15, Gbp3, Csnk1e, Polr1g, Emp2, Trmt61a, Phf11d, Npm1,
Neurog3, Slc7a5, Ccdc60, Ruvbl1, Defa4, Epop, Hs3st1, Mtap, Cited4, Gabarapl1, Selenoh, Aqp4, Areg, Mrto4, Apol9b, Cd9, Bcap29, Chaf1b, Ifit2, Esam, Slc29a1, Rrm2, Gnl3, Dtymk, Dhx58,
Pgc, Ddit4, Ifit3, Psmc3ip, Cxcl10, Foxa1, Ankrd22, Cad, Lgmn, Cyp2e1, Rrm1, Nop56, Adsl, Ier3, Phgdh, AY761185, Syne4, Itln1, Ipo5, Orc6, Pik3r3, Acot1, Atg9b, Thop1, Znrd2,
Soat1, Prmt1, Mboat1, Shmt1, Ruvbl2, Tiam1, Mycl, Hsp90ab1, Ifitm3, Hat1, Prmt5, Pa2g4, Chac1, Mx2, Phlda1, Cinp, Nupr1, Nucleolin, Erfe, Zfhx3, Cibar1, Tead2, Exosc8, Rrp15, Exosc1,
Pdlim7, Msx1, Arhgdig, Msantd3, Nhp2, Npm3-ps1, Nol12, Dctd, Gart, Itgb6, Rbm19, Ctps1, Hmgcs2, Tmed6, Piwil2, Cdt1, Nme4, Mars2, Ccnb1, Slc19a1, Rfc1, Rsl1d1, Nopchap1, Tnfrsf12a, Nmral1, Psat1,
Tnfrsf11b, Gtpbp4, Foxq1, Cdca7, Grwd1, Tsen2, Pbk, Exosc2, Fgfrl1, Mcm10, Cep78, Plk2, Tlcd3a, S100a11, Ang4, Snx10, Pum3, Ifitm2, Mtrex, Qtrt1, Lyz1, Ca12, Ccdc86, Rnu6, Srm,
Slc7a11, Fbl, Defa31, Defa-rs2, Krt23, Ddx18, Slc40a1, Hspbap1, Pno1, Ly6d, Lsm7, Ppid, Tspan12, Mcm2, Msh6, Rpp25, Ddx20, Prmt3, Hebp2, Tlr2, Thumpd1, Egr1, Shfl, Sigmar1, Fstl4,
Ccdc3, Ror2, Elp1, Cd276, Tubb2b, Slc1a4, Ppat, Isg15, Nop58, Avpi1, Igfbp4, Utp4, Slc6a13, Fkbp5, Rgcc, Fxyd3, Spata24, Sox9, Naa25, Notum, Krt18, Defa-rs10, Ahsa1, Ube2e2, Eif3g,
Cse1l, Btc, Pinx1, Bst2, Zfas1, Surf2, Ly6a, Gar1, Mcm5, Noc4l, Kat2a, Apex1, Olfm4, Duoxa1, Dnph1, Plcd3, Aatf, Ascl2, Jaml, Map1s, Itlnb, Cldn2, Smyd2, Ass1, Lrig1,
Axin2, Edn1, Nup43, Knop1, Bmp7, Tst, AI118078, Bok, Polr1e, Nt5c3b, Msto1, Fam111a, Tyms-ps, Bspry, Eif2b1

Down-regulated or lower (334):
1810055G02Rik, 1810065E05Rik, Aamdc, Abat, Abcc3, Abcd1, Abcd3, Abcg5, Abcg8, Abhd1, Abhd3, Abi3, Acaa1a, Acap1, Acbd4, Ace, Ace2, Acot12, Actg2, Actn2, Acy1, Acy3, Adap2, Adgrg5, Adh1,
Adh4, Adh7, Adora2b, Akr1b7, Aldh1a1, Aldh3b1, Aldh4a1, Amn, Ank, Anxa13, Aoc1, Aplp1, Apoc3, Aqp3, Arg2, Arhgap4, Asah2, Asb2, Atosb, B3galt5, Bcas1, Bco2, Bfsp1, Bmf, Bmp4,
Bsdc1, Btd, Btnl2, C1qtnf12, Ca4, Camta2, Capn13, Cat, Ccl5, Cd160, Cd3d, Cd3e, Cd3g, Cd59a, Cd82, Cd8b1, Cdc42ep2, Cdhr2, Cdkn2b, Ceacam20, Ces1f, Ces2e, Chpt1, Cideb, Cimap1b,
Clca1, Cldn15, Clic5, Clrn3, Cndp2, Cnnm2, Cox7a1, Creb3l2, Creb3l3, Ctsw, Cx3cl1, Cyb5r3, Cyp2b10, Cyp2b23, Cyp2c65, Cyp2d22, Cyp2s1, Cyp3a25, Cyp4f13, Cyp4f14, Cyp4v3, D130043K22Rik, Dbp, Ddc, Decr1,
Des, Dgat1, Dgat2, Dgka, Dgkq, Dhrs11, Dmbt1, Dnaaf9, Dnase1, Gpt, Dpep1, Dpp4, Dtx1, Eci3, Edn2, Emc9, Enpp7, Entpd7, Ephx2, Erich4, Ero1b, Exoc3l4, Fahd1, Fam3b, Fam78a,
Fbxo25, Fcgrt, Fmo4, Fmo5, G6pc1, Galm, Ganc, Gbp2b, Gde1, Gdpd2, Gimap7, Gnpda1, Gpat3, Gpr17, Gsdmc2, Gsta1, Gsta2, Gstk1, H2-Aa, H2-T13, Hagh, Hdhd3, Hkdc1, Hpgd, Ido1,
Ifi27l2b, Igsf9, Ihh, Il17rc, Iqgap2, Itgb7, Kalrn, Kdelr3, Khk, Krt12, Laptm5, Lpar3, Lrat, Lsp1, Ltb4r1, Ly6m, Mall, Maob, Mbl2, Me2, Mep1b, Mertk, Mfsd6l, Mgst2, Mgst3,
Mme, Mogat2, Mttp, Mycbpap, Myh11, Mylk, Myo1a, Myo7a, Naaladl1, Nags, Naip7, Naprt, Nat8, Nherf4, Nkg7, Npc1l1, Nr1d1, Nr1i3, Nt5e, Odad1, Ogdh, Osbpl6, Osgin1, Palld, Papss1,
Paqr7, Pbld2, Pck2, Pcyt2, Pdk2, Pdzk1, Pepd, Ggt1, Phospho1, Pigr, Pla2g12b, Plcd1, Plekhg6, Plekho2, Plpp1, Podn, Ppargc1a, Ppfia3, Prxl2a, Prxl2b, Psmd8, Ptk6, Ptprh, Pmp22, Rab11fip3,
Rab17, Rapgefl1, Rasal3, Rdh7, Rdh9, Reg1, Reg3a, Reg3g, Rep15, Rhbg, Rhebl1, Cck, Rorc, Scin, Scnn1a, Sec14l2, Sec23a, Sectm1b, Selenop, Sema4g, Sesn1, Sgpl1, Sh3tc1, Sis, Slc12a7,
Slc13a2, Slc15a1, Slc16a10, Slc1a1, Slc22a4, Slc25a15, Gda, Slc25a45, Slc26a6, Slc27a2, Slc27a4, Slc28a1, Slc2a2, Slc34a2, Slc35h1, Slc36a1, Slc39a5, Slc41a2, Slc43a2, Slc46a3, Slc47a1, Slc51a, Slc51b, Slc52a2, Slc5a1,
Slc5a11, Slc5a4a, Slc5a4b, Slc5a8, Slc6a19, Slc6a4, Slc7a7, Slc7a8, Slc7a9, Slco2b1, Smpdl3a, Snta1, Soat2, Xdh, Spink1, Spns3, Spry3, St3gal4, Sult2b1, Susd2, Tcea3, Tcn2, Tgfbi, Tha1, Thy1,
Timmdc1, Tlcd2, Tm4sf5, Tm6sf2, Tmem120a, Tmem139, Tmem19, Tmem253, Tmem86a, Tmem86b, Tmt1b, Tnfaip8l2, Tob1, Treh, Trim38, Trim72, Trim80, Trp53i13, Trpm4, Tsku, Ttc22, Ttc39c, Ugt1a10, Ugt2b36, Unc93a,
Upp1, Usp2, Vdr, Vil1, Wfs1, Xkr8, Xkr9, Xpnpep2, Xpr1

Gene list: Apc KO mouse GSE46129 sample 3096
Study: GSE46129
